# K562 ITSA-1 10UM 24H

Organism: Homo sapiens
Source: Enrichr library Sciplex Drug Perturbation Signatures 2025
Set type: genes differentially expressed after treatment with a drug or compound
Resource: https://jaspar.elixir.no/

Up-regulated or higher (499):
AAK1 ABCA3 ABCC1 ABCC4 ABHD18 ABL1 ACIN1 ACSL3 ACSM3 ACTG1 ADAR ADGRB3 ADNP AFDN AFF1 AFF4 AFTPH AGAP1 AGO3 AHCYL1 AHI1 AIG1 AKIRIN1 AKT2 ALKBH5
AMFR ANAPC1 ANAPC7 ANK3 ANKRD11 ANKRD36C AOPEP AP1G1 AP2A2 AP2B1 APOC1 ARFGEF2 ARHGEF12 ARID4B ARIH1 ASCC1 ASXL2 ATAD2 ATG5 ATL2 ATP11A ATP2A2 ATP6AP1 ATP6AP2 ATP6V0A1
ATP6V0E1 BAZ1A BCAT2 BIRC6 BMP2K BRIP1 BSDC1 BTRC C2CD2 CA3 CA8 CAB39 CALR CALU CAMTA1 CAPZA1 CAPZA2 CBL CCDC12 CCDC7 CCHCR1 CCND3 CCNY CCSER2 CD53
CD55 CD84 CDC42SE2 CDH12 CDYL CENPP CERS6 CFAP70 CHCHD3 CHD1 CHST11 CIAO1 CLASP2 CLEC16A CLHC1 CLIP1 CLSTN1 CNOT4 COLGALT1 COMT COP1 COPA COPB1 COPG1 CORO1C
CPED1 CPPED1 CREB1 CRLF3 CSMD1 CTDSPL2 CTNNA1 CYRIB DCAF10 DCUN1D5 DDX10 DDX6 DENND5A DIAPH3 DIP2A DLGAP3 DMD DMTF1 DMXL1 DNAJC1 DNAJC6 DNAJC8 DNAJC9 DOT1L DPY30
DSCAM DYM DYNC1LI1 EAPP EHBP1 EIF3E EIF3K EIF4G3 ELAPOR2 ELAVL1 ELL2 ELOF1 ELP2 EMSY EPB41 EPS15 ESYT2 ETFA EXO1 EXOC2 EXT1 EYA3 EZH2 FAM13B FAM222B
FARP2 FASN FASTKD1 FBH1 FBXL13 FBXO11 FBXO42 FCHO1 FKBP5 FLNA FLNB FLNC FN1 FNDC3B FOXJ3 FOXO3 FUBP1 FUS FXYD5 GAD1 GALE GALNT5 GATAD2B GCN1 GFM1
GFPT1 GLB1 GMPS GNGT1 GOLGA2 GOLGA4 GOLM2 GORASP2 GPHN GPR107 GRB2 GSR GSTO1 GTF2I H1-2 H2AC6 HERC1 HERC2 HERC4 HIPK2 HIVEP1 HMBOX1 HS2ST1 IARS1 IFITM3
IFRD1 IGF2BP3 IGSF1 IGSF3 IL17RA INTS2 INTS4 INTS6 INTS9 ITSN1 JMJD1C KANSL1 KAT6A KCNK5 KDM2A KIAA0232 KIAA1958 KIDINS220 KIF13B KIF20B KLHL18 KLHL5 KPNA6 KRIT1 LARP1B
LATS1 LCLAT1 LEPROT LMNA LNX1 LPIN1 LRCH3 LRIF1 LRRC8B LRSAM1 LSM14A LTN1 MACC1 MACF1 MAML2 MAN2A1 MAP2K1 MAP3K20 MAP3K5 MAP4 MAP4K3 MAPK1 MAST2 MBOAT7 MCM4
MED15 METTL22 MGAT5 MINDY2 MOB3B MORF4L1 MRPS25 MSANTD2 MSI2 MSL2 MTCH2 MTDH MYADM MYO19 MYO9A NCAPG2 NCKAP1 NEMF NF1 NFAT5 NIPA1 NLK NLRP1 NME3 NPLOC4
NPRL3 NR2C1 NR2C2 NR6A1 NSD3 NSMCE2 NT5C3A NUMB OGA OGT OSBPL6 PA2G4 PAFAH1B1 PARN PCCA PDE3B PDE7A PDSS2 PHACTR4 PHF21A PHF3 PHGDH PHIP PI4KA PICALM
PIGL PIK3CB PIP5K1A PLAGL1 PLCL1 PLEKHB2 PLEKHH2 PMEPA1 POC5 PPA2 PPHLN1 PPIG PPM1E PPP1R12B PPP2R1B PPP2R2A PPP3CC PRKAR2B PRMT7 PRPF8 PSMD1 PSMD14 PTGES2 PTK2 PTPN1
PTPN2 PTPN7 PTPRH PUM1 QKI RAB3GAP2 RAB5A RABGAP1L RAI14 RAPGEF1 RAPGEF2 RBBP5 RBFOX2 RBM15 RBM4 RBM6 RBSN RC3H2 RELN RESF1 RFX2 RFX7 RHAG RHOH RNF145
RNF213 RORA RPL37 RPS6KA3 RSBN1 RSRP1 RTN4 RUNX1 RYBP SCARB1 SCFD2 SCMH1 SEC22A SEC24A SEC62 SEPTIN6 SERPINH1 SERTAD2 SETD5 SFSWAP SFTPA2 SFXN1 SGMS1 SHOC2 SIK3
SLC25A17 SLC27A5 SLC2A13 SLC31A1 SLC35E3 SLC35F5 SLC38A12 SLC38A2 SLC71A2 SLC7A11 SLCO2B1 SMAP2 SMG1 SMG6 SMG7 SND1 SNRK SNRNP200 SNRPA SNX25 SORT1 SPATS2 SPCS2 SPNS1 SQSTM1
SRBD1 SREBF2 SRSF11 ST6GAL1 ST8SIA6 STAG2 STAU1 STAU2 STEAP1B STIM1 STK24 STXBP4 STXBP5 SUPT3H SYNJ1 TAB2 TAF2 TAPT1 TARS1 TBC1D4 TBL1XR1 TCF12 TCF20 TCF7L2 TESK2
TEX2 TFDP2 THADA TLE5 TLK1 TMBIM6 TMED9 TMEM120B TMEM131 TMEM131L TMEM165 TMEM168 TMEM41B TMF1 TNNT1 TOM1L2 TOP1 TRAF3 TRAPPC10 TRAPPC6B TRIM33 TRPS1 TSLIG1 TUSC3 TYW1B
UBAP2L UBE2H UBE2I UBE2R2 UBE3D UNC13D URI1 UROS USP24 USP42 USP6NL USP8 VCL VEPH1 VPS13D VPS29 VPS54 VTI1A WASL WDR26 WDR47 WRN XIAP XPR1 XRRA1
YARS1 YIPF4 YME1L1 YWHAE YWHAQ ZBTB38 ZBTB40 ZCCHC17 ZCCHC7 ZDHHC14 ZEB2 ZER1 ZFAT ZKSCAN5 ZMPSTE24 ZMYM2 ZNF195 ZNF277 ZNF609 ZNF638 ZNF652 ZNF804B ZNF846 ZRANB2

Down-regulated or lower (499):
AARS1, ACSS2, ADGRV1, AFMID, AGAP6, AGK, AGPAT5, AGPS, AK1, AK2, AKAP1, AKAP11, AKAP9, AKR1C1, ALDH1A2, ANAPC5, ANKRD12, ANKRD17, ANKRD27, ANTXR2, ANXA1, ANXA2, ANXA7, AP3B1, APTX,
AQR, ARB2A, ARHGAP11B, ARHGAP21, ARID1A, ARL15, ASPM, ATG10, ATP5F1C, ATXN7L1, BAZ2A, BBS4, BBX, BCAS3, BCOR, BCR, BDP1, BICRAL, BLTP2, BLVRB, BPTF, BRAF, BRD4, BSG, BUB1,
CANX, CBFA2T3, CBFB, CCDC57, CCDC88A, CCNI, CDC25C, CDIN1, CDK12, CDK6, CELF1, CENPC, CENPF, CENPK, CEP104, CEP290, CEP350, CEP44, CHD4, CHD6, CHD9, CHPT1, CKAP5, CLASP1, CLNS1A,
CLTC, CLTCL1, CLYBL, CMBL, CMIP, CMSS1, CMTM4, CNOT10, CNTN5, COA1, COG5, CORO1B, COTL1, COX8A, COXFA4, CRPPA, CSE1L, CTNNB1, CWC27, DAPK1, DCAF7, DDX46, DENND1A, DGCR2, DHX29,
DHX30, DIAPH1, DIP2B, DLG1, DLGAP5, DNAJC5, DNAJC7, DOCK8, DYRK1A, E2F3, EDARADD, EIF2AK1, EIF2B3, EIF3J, EIF5B, ELOVL5, ENOSF1, EP400, ERBIN, ESRRB, ESYT1, ETV6, EVL, F2RL3, FAF1,
FAM120A, FAM171A1, FANCA, FANCD2, FAR1, FARS2, FBXL20, FBXO9, FBXW7, FDFT1, FDPS, FGF13, FHIT, FNDC3A, FRRS1, FRYL, FTL, FUBP3, FYCO1, G3BP1, GABRG3, GAPDH, GART, GBE1, GGA2,
GGA3, GLUL, GNAS, GOLIM4, GPATCH4, GPATCH8, GPCPD1, GRAP2, GSE1, GSTK1, GTF2IRD1, HADHA, HDAC8, HDGF, HEATR5B, HELZ, HIBADH, HIC2, HIP1, HLCS, HMGCR, HNRNPU, HOMER1, HSP90AA1, HSP90AB1,
HSPB1, IGF2BP1, ILF2, IMMP1L, INO80, INO80D, IPO7, IQGAP1, IQGAP2, ITCH, ITGA5, ITGB3BP, ITPA, ITPR1, JAK2, JARID2, KCNH2, KCTD20, KDM5A, KDM5B, KIAA0513, KIF14, KIF16B, KIF18A, KIF18B,
KLF6, KLHDC10, KMT2A, LARP1, LBR, LDHA, LDLR, LNPEP, LOC112694756, LSM3, LSM4, MAP4K4, MAPKAP1, MAPKAPK2, MAPRE2, MARF1, MAVS, MBD4, MCAM, MCM10, MDM2, MECP2, MECR, MED13L, MFHAS1,
MLH1, MMAB, MMS22L, MOB1B, MTHFR, MTIF2, MTREX, MTX2, MYB, MYO18B, MYO1D, NAP1L1, NASP, NCALD, NCOA6, NCOR1, NCOR2, NDC1, NDUFAF6, NDUFS1, NEB, NEBL, NEK1, NFATC2IP, NFIA,
NFYC, NMU, NOL4L, NOL9, NOP56, NRDC, NUCB1, NUCKS1, NUDCD1, NUDT3, NUFIP2, NUP155, NUP210, NUP214, NUP98, NUSAP1, NVL, OGDH, OTUD5, P2RX1, PAN3, PARD6B, PARK7, PCM1, PCSK7,
PCYT1A, PDCD11, PDCD6, PDE4DIP, PDPR, PELI1, PHC3, PHF14, PHF20, PHF6, PHKB, PIAS1, PIBF1, PITPNB, PITX1, PLCD1, PLD3, PLEKHA5, POLA1, POU2F1, PPIB, PPP1CA, PPP6R2, PRC1, PREPL,
PRIM2, PRKAR2A, PRKCA, PRKCB, PRKDC, PRMT3, PSMA1, PSMD5, PTBP3, PTGES3, PUS7, PXDN, QPRT, RAB11FIP1, RACK1, RAD18, RAD21, RAP1GDS1, RASA2, RBBP4, RBBP6, RBL2, RBM3, RBM33, REPS1,
RERE, REV3L, RFWD3, RHD, RHOBTB3, RHOT1, RIPK1, RIPOR3, RNF13, RNF169, ROCK2, RPL13A, RPL15, RPL18, RPL22, RPL28, RPL35, RPL6, RPL7A, RPLP1, RPS12, RPS14, RPS15, RPS16, RPS2,
RPS3, RPS5, RPS7, RPS8, RPSA, RSL24D1, SACK1D, SAMD8, SAMSN1, SATB2, SBF2, SBNO1, SCD, SCFD1, SDCCAG8, SEMA3A, SEPTIN9, SERP1, SETD2, SFPQ, SGO2, SHLD2, SHPRH, SIPA1L3, SLA2,
SLC19A1, SLC20A2, SLC23A1, SLC25A13, SLC25A21, SLC25A37, SLC30A5, SLC44A5, SLC6A8, SLC7A5, SLC9A1, SLC9A8, SMARCA4, SMARCC1, SMCHD1, SMIM44, SNAP29, SNTB2, SNX29, SOD2, SON, SOS1, SOX5, SOX6, SPAG9,
SPG11, SPIDR, SPRED2, SPTBN1, SRP72, SRPK1, SRRM1, SRRM2, SSBP3, SSH2, SSX2IP, ST3GAL3, STIP1, STK40, STRN3, SYMPK, TACC3, TAF1, TAMM41, TANGO6, TAPBP, TASOR, TBC1D5, TEX10, TFCP2,
TFPI, TFR2, TFRC, TGFB1, THOC2, THRAP3, TIAM2, TICRR, TIMM23, TLN1, TMCC1, TMEM209, TNRC6A, TNRC6B, TOMM20, TOP6BL, TPR, TPX2, TRAK1, TRAPPC8, TRAPPC9, TRIM28, TRPC4AP, TTC28, TTC7B,
TTF1, TUFM, TUG1, TXNDC11, TXNIP, TYW1, UBE2K, UBE2L3, UBR5, UGDH, UIMC1, URB1, URB2, USP32, UVRAG, VAC14, VARS1, VIM, VKORC1L1, VMP1, VOPP1, VPS13A, VPS13B, VTA1, WASF2,
WDR44, WDR45, WDR59, WNK1, WSB1, XPO5, XPOT, XRCC5, YEATS2, YES1, YWHAB, YWHAZ, ZDHHC20, ZFYVE9, ZMYND8, ZNF106, ZNF207, ZNF292, ZNF326, ZNF431, ZNF721, ZNF83, ZNRF3, ZXDC
